# P2RX2

Organism: Homo sapiens
Source: CM4AI KOLF21J CRISPRi Gene Perturbation Atlas, Harmonizome

Up-regulated genes (189):
A3GALT2 ABHD15 ACKR5 ACOT1 ADAP1 ADCK1 ADGB ADGRG7 AGTR1 AIF1 AMBP APOB APOC2 AREG BBX BRDT C1orf146 C1orf202 C1QL2 C2CD4A C3AR1 CABCOCO1 CAPS CC2D2B CCDC197
CD79A CFAP52 CFP CGB2 CHAT CIB4 CIMIP2B CLDN5 CLTCL1 COL5A3 COQ6 CPO CRAMP1 CRIM1 CRYGA CST5 CX3CL1 DBH DCAF12L2 DDX53 DEFB135 DGAT2L6 DHRS9 DNAJC17 DYNC2I2
EGLN1 EIF3H ELOA ELOA2 EMP1 ENTHD1 EPB41L5 EPHB3 ERMN ESRRG FAM162A FAM25G FAM81B FBXL5 FCER2 FGR FOXN4 GABRR3 GIMAP4 GPRC6A H2AC6 H3-5 HBZ IGFL2 IL19
IL1B IL5RA INSR IPO7 ITGAL ITM2C KCNJ9 KHDC3L KRT80 LAMB3 LAMTOR2 LANCL3 LRRC63 LY6H MAP4K4 MBD3 MCHR2 METTL8 MICAL2 MLC1 MYEOV MYH13 NHLRC4 NIM1K NME2
NOVA1 NRARP OR2AG2 OR52E5 OR52N4 OR56B1 OR7D2 OSBPL9 OVCH1 PDCL2 PDILT PHF11 PITX2 PLAGL1 PLSCR4 POU4F1 PRAP1 PRDX2 PRR18 PRSS36 PRSS54 PSTPIP1 PTGER2 PYM1 RHAG
RHEX RIIAD1 RNASE13 RNF113A RNF148 RNF183 RPEL1 RSPO3 SAA4 SAG SDC4 SDR16C5 SERPINB5 SERPINB8 SERTAD2 SERTM1 SH3PXD2B SHCBP1L SHD SIX6 SLAMF1 SLC13A2 SLC22A11 SLC26A1 SLC26A7
SLC28A2 SLC39A12 SLC39A5 SLC46A3 SPAAR ST18 STOX1 SYCP2 TAGAP TAS2R3 TAT TBCA TBX6 TCN1 TECRL THBD TMC2 TMEM151A TMEM235 TMEM40 TMEM86B TMEM88 TMPPE TMPRSS6 TNFRSF4
TNS2 TPSD1 TTLL2 TUBB8 UCN UNC45B USP24 VWA7 WNT2 WRAP53 ZC3H11B ZC3H12D ZNF324 ZNF354A
